Organism: Homo sapiens
Source: Enrichr library LINCS L1000 Chem Pert
Set type: genes differentially expressed after treatment with a drug or compound
Resource: https://clue.io/

Up-regulated or higher (79):
ACTB, ACTL8, ALG12, ANXA11, APBA1, APOBR, ARHGAP25, ARIH1, ATP11A, ATP5PD, BAIAP2, BBIP1, BCLAF1, BMP10, BRD4, C1orf35, C2, CCL5, CEP68, CEP97, CHRNA4, CITED2, CLDN15, CPN2, CREB1,
CTSS, CYP3A43, CYP51A1, DAXX, DMWD, EHMT1, EIF2B3, EIF5B, EPOR, ERG, FAM50A, FKBP14, FTSJ1, GNG5, GYS1, HAGH, HAVCR1, HTR5A, IQGAP1, JPT2, LINC00588, MCM3, MIA2, NUDT9, PIGB,
PMAIP1, POLR1HASP, POP4, PPARG, RAB11FIP2, RBM15B, RNMT, RUVBL1, SGCB, SH3BP5, SLC14A2, SLC5A6, SMC1A, SMNDC1, TSC22D3, URI1, ZNF783, ZNF787, ZNF79, ZNF839, ZNF84, ZNHIT2, ZNHIT3, ZNHIT6, ZNRF4,
ZP2, ZPBP, ZRSR2, ZSCAN12

Down-regulated or lower (57):
NAV2 RETREG2 NTRK2 ARSD CD81 DHRS12 IMPDH1 CD24 TMEM267 IFT81 ABCE1 CPNE6 TGFBR2 NR4A3 CCDC81 BTBD3 HMOX1 LOC100287483 ERG TG AP1S2 ARID1A CCNC ATP2B2 ADCK2
AGRN IL17RC CYSLTR2 ARHGAP35 NRCAM GAS8-AS1 ITGB5 NUCB1 APOE CYLC1 ODAD2 CALU HNF4A CLN3 B9D2 ANXA11 FUBP1 FAS CRHR2 ANXA2P2 ITGB6 APRT COMT XK ITGA2
PRDM2 GM2A DNAJC9 CAPN3 ITSN2 CUL9 CASP1

Set: CPC018 NPC 24H-mebendazole-10.0
